AD-27-JS45_10uM
Homo sapiens, Harmonizome dataset NIBR DRUG-seq U2OS MoA Box Gene Expression Profiles

Dose=10uM, 4-Methylhistamine, HRH4 agonist targeting HRH4 (Novartis, 37463)

Link: https://pubchem.ncbi.nlm.nih.gov/compound/37463
Set type: drug perturbation
Association: gene-drug perturbation associations by differential expression of gene following drug perturbation
Measurement: gene expression by RNA-seq

Increased expression (34):
MT2A, TGM2, KISS1, RNF145, HMGA1, TIMP1, ITGB5, VGF, SMAGP, PHC2, MYL2, SPNS1, HDAC5, SYTL3, DNMBP, FXYD5, ATP6V0B, PPIB, COL13A1, CDK2AP2, FOSL1, SEC61A1, SCG5, NSMF, ITGA3,
KRT18, ETV4, RHOF, PLXNB2, MFSD2B, CAV1, TM4SF1, RPL35, KIFC3

Decreased expression (46):
SCD, FDFT1, ACTG1, TPM1, PDLIM1, CPA4, ERG28, S100A10, SNAPC1, SCHIP1, AP1M2, CYB5A, CLPTM1L, FSTL1, SLC25A33, FADS2, TMSB4X, DHCR7, LMBR1, ZNF83, SH3D19, HMGCS1, EDN2, AJUBA, RAB32,
BTRC, MSMO1, SOAT2, KRT80, INSIG1, IDH1, MVD, RHOB, RMP64, CDKN3, MAGED1, PDE7A, PFDN1, EIF3E, CNOT2, CCND2, MUSK, CA12, PARD6G, PCF11, STARD4
